Gene set: Single-Nucleotide-Resolution Sites Mettl3 Testis GSE99771 1
Species: Mus musculus
Database: Enrichr library RNAseq Automatic GEO Signatures Mouse
Study: GSE99771
Set type: genes differentially expressed between conditions of a GEO RNA-seq study

Up-regulated or higher (250):
4930523C07Rik AI837181 Appl2 Arln Asb2 Asb4 Asphd2 Atf5 Atp6v1g2 BC029214 Bicra C1ra Camsap3 Capn11 Cbx6 Ccm2 Cd59a Cdk9 Cenpv Cers2 Cflar Chchd10 Chd9 Chka Cited1
Cldn23 Coasy Col9a3 Crtc3 Csdc2 Cyp27a1 D17H6S53E D2hgdh Dcaf12 Ddit4 Ddit4l Ddr1 Det1 Dhrs11 Dlgap4 Dmrta2 Dnajc28 Dtx4 Dusp11 Dusp16 Dyrk3 Ech1 Echdc3 Efhd2 Egr4
Eml3 Emp3 Eng Eomes Eps8 Etnk2 Etv5 F11r Faap100 Fam234a Fam3c Fgd5 Flcn Foxf1 Foxo3 Foxp4 Foxq1 Frzb Gas6 Gm10220 Gm20605 Gpr27 Grb14 Grn Gsn
Haus7 Hdac7 Helz2 Hexim1 Hk2 Hoxb6 Hoxb8 Hspa1a Hspa1b Hspb1 Htra1 Ifitm1 Il10rb Impact Inha Iqsec2 Irf2 Irs2 Itpkb Jam2 Kank3 Kif3c Klf13 Klf6 L3mbtl3
Lenep Leng8 Lgals4 Lhx1 Litaf Lpar2 Lratd2 Lrig1 Lsm10 Lsr Lysmd2 Lzts2 Mamld1 Map1lc3a Map3k11 Mapk3 Mblac2 Mgat4b Mib2 Mindy1 Mmd2 Mt1 Mt2 Mthfr Myo7a
Mypop N4bp1 Nab2 Naglu Nck2 Ncoa7 Ndrg2 Nenf Nfic Nfkbia Nherf2 Nlrx1 Npepl1 Nptx1 Nr2f6 Nsmf Ogfr Osr2 Pacc1 Pald1 Pank1 Parp10 Pcdhga8 Pced1b Pcmtd2
Pex6 Pfkm Pik3cd Pink1 Pitpnm2 Pkdcc Plcl2 Plekhh3 Plekho2 Plxna1 Plxnb2 Pnrc1 Polr1a Ppm1k Ppp1r16b Pramel12 Prickle1 Prkce Prmt2ip Pskh1 Psmd7 Ptk2b Rabep2 Rara Rarres1
Rasl11a Rasl12 Rassf5 Rbck1 Rbfa Rbpms Rere Rgs2 Rgs3 Rhbdl3 Rhob Rhog Rilp Rorc Rrad Rtn4rl1 Sac3d1 Scrn2 Sema4b Sema6c Sema7a Sh2d4a Sh3tc2 Sidt2 Slc25a10
Slc30a10 Slc39a8 Slc44a2 Slc46a1 Slc4a3 Smim1 Sned1 Snrk Sorbs2 Sorbs3 Sowahc Sox13 Sox9 Spr Srek1ip1 St3gal5 Stat6 Steap3 Stx1a Tbc1d17 Tent5a Tgfb3 Tgfbi Tgif2 Tle2
Tmc6 Tmem158 Tmem234 Tmem86a Tnfrsf1a Tnfsf12 Tnk2 Tns2 Tpst2 Trim13 Trim35 Tstd1 Ttc38 Txnip Ube2h Ube3b Ucp2 Vasn Wdr13 Ywhag Zdhhc14 Zfp324 Zfp710 Zfp777 Zfyve21

Down-regulated or lower (250):
8030474K03Rik, Abcb7, Abce1, Adad2, Alg13, Apba1, Arfgef3, Arhgap5, Asb9, Asz1, Atp12a, Atp13a3, Atp5pb, Bclaf3, Bend2, Brca1, Btbd18, Cacna2d3, Cadps2, Calm2, Camta1, Caprin2, Ccnd1, Cct3, Cdc45,
Cdc5l, Cela2a, Cenpf, Cep170, Cep43, Chml, Chrna7, Chtf18, Ckap5, Clspn, Cnksr2, Cntn3, Copb1, Copb2, Crabp1, Crlf1, Cse1l, Ctdspl2, Ctnnbl1, Ctps1, Cyb5d1, Cyct, Dazl, Dcaf13, Dck,
Dclk2, Ddhd2, Ddx10, Ddx21, Ddx4, Dgat2, Dhx29, Dis3, Dlx1, Draxin, Eaf1, Edrf1, Efna3, Eif4a-ps4, Eif5a2, Epcam, Ercc3, Esco2, Espl1, Exoc3, Faf1, Fancd2, Fanci, Farsb, Fbxo2,
Foxred2, Fzd10, Gdpd1, Get3, Gjb2, Glce, Glmn, Gls, Gm10439, Gm14117, Gm14514, Gm15085, Gm15091, Gm15097, Gm15107, Gm15127, Gm15128, Gm16270, Gm16439, Gm20518, Gm3468, Gm4779, Gm9732, Gnl2, Gpat2,
Gtf2h2, Hace1, Hat1, Hccs, Heatr1, Hells, Herc3, Hic2, Hook1, Jph3, Kbtbd8, Kif5a, Kncn, Kntc1, L3mbtl2, Lcorl, Lig3, Lin28b, Lrpprc, Lrrc40, Lrrc9, Lsm3, Luzp4, Mael, Magea10,
Magea8, Mageb11, Map7d2, Matr3, Pcm1, Mbnl3, Mctp1, Med1, Mms22l, Mov10l1, Mrps22, Mtrex, Naaladl1, Nasp, Nat10, Ncapd3, Ncapg2, Ncoa4-ps, Ndufa9, Nell2, Neto2, Nobox, Nop14, Nsd2, Nup133,
Nup160, Nup205, Nup88, Nup93, Nxf2, Ofd1, Orc1, Ott, Pasd1, Pcgf5, Pdcd2, Pes1, Pgm2l1, Pibf1, Pigw, Piwil2, Plk4, Pole, Polr2b, Polr3a, Polr3b, Pou4f1, Pramel3a, Pramel3b, Pramel3c,
Pramel3d, Pramel3e, Prkag2, Psmd2, Psmg1, Ptbp2, Qrsl1, Rab3gap2, Rad18, Radx, Rasa2, Rbm4, Rbm44, Rbm46, Rbmy, Rbmyf1, Rbmyf3, Rbmyf5, Rbmyf7, Rbmyf8, Recql4, Rfc4, Rhox2b, Rnf17, Rock2,
Rpl34, Rps6ka6, Scml2, Sdad1, Sfmbt2, Sh3bgrl2, Siral2, Slc25a31, Slc27a2, Smarca5, Smc5, Smchd1, Smu1, Snapc1, Sohlh2, Stag3, Stk31, Stra8, Sub1, Taf1, Taf7l, Taf9b, Tasor2, Tbl3, Tdrd1,
Tex11, Tex13b, Tex14, Tex16, Tktl1, Trim36, Tsc22d3, Ttc21b, Ttc27, Ttn, Tuba3b, Tubb4b, Uba1y, Unc5d, Usp26, Utp14b, Utp18, Blm, Wdhd1, Wdr36, Wdr46, Wdr75, Rad51, Xrcc6, Zc3h14
